CRCGN014_HEPG2_3H:C03
Homo sapiens, Harmonizome dataset Carcinogenome Chemical Perturbation Carcinogenicity Signatures

tetrakis(hydroxymethyl)phosphonium sulfate 40.4 um perturbation at 3 h in HEPG2 (Carcinogenome)

Set type: small molecule perturbation
Association: gene-small molecule perturbation associations by differential expression of gene following small molecule perturbation
Measurement: gene expression by L1000 assay

Increased expression (42):
- DDIT4 (DNA damage inducible transcript 4)
- ABCC5 (ATP binding cassette subfamily C member 5)
- HYOU1 (hypoxia up-regulated 1)
- LCN2 (lipocalin 2)
- RRS1 (regulator of ribosome synthesis 1)
- ADRB2 (adrenoceptor beta 2)
- P4HTM (prolyl 4-hydroxylase, transmembrane)
- MSRA (methionine sulfoxide reductase A)
- DYRK3 (dual specificity tyrosine phosphorylation regulated kinase 3)
- LYN (LYN proto-oncogene, Src family tyrosine kinase)
- INPP4B (inositol polyphosphate-4-phosphatase type II B)
- USP6NL (USP6 N-terminal like)
- SLC35B1 (solute carrier family 35 member B1)
- FZD1 (frizzled class receptor 1)
- SLC27A3 (solute carrier family 27 member 3)
- MNAT1 (MNAT1 component of CDK activating kinase)
- HERPUD1 (homocysteine inducible ER protein with ubiquitin like domain 1)
- MTHFD2 (methylenetetrahydrofolate dehydrogenase (NADP+ dependent) 2, methenyltetrahydrofolate cyclohydrolase)
- ANO1 (anoctamin 1)
- AGL (amylo-alpha-1,6-glucosidase and 4-alpha-glucanotransferase)
- AXIN1 (axin 1)
- SAA2 (serum amyloid A2)
- CYCS (cytochrome c, somatic)
- SHB (SH2 domain containing adaptor protein B)
- GNAI1 (G protein subunit alpha i1)
- E2F2 (E2F transcription factor 2)
- MAPKAPK5 (MAPK activated protein kinase 5)
- RFPL3 (ret finger protein like 3)
- EDEM1 (ER degradation enhancing alpha-mannosidase like protein 1)
- TP53 (tumor protein p53)
- GOLT1B (golgi transport 1B)
- TBC1D10C (TBC1 domain family member 10C)
- ARMCX1 (armadillo repeat containing X-linked 1)
- NUCB2 (nucleobindin 2)
- MLLT11 (MLLT11 transcription factor 7 cofactor)
- SLC33A1 (solute carrier family 33 member 1)
- ZBTB18 (zinc finger and BTB domain containing 18)
- LPAR2 (lysophosphatidic acid receptor 2)
- CASP10 (caspase 10)
- SLC1A5 (solute carrier family 1 member 5)
- CBR3 (carbonyl reductase 3)
- GINS4 (GINS complex subunit 4)

Decreased expression (30):
IARS2, ZNF586, SLC7A5, VAT1, TARBP1, CDC20, SLC35F2, OXA1L, HSD17B11, LDHD, DECR1, TNFRSF21, GNAS, PRPF4, CSK, DNM1L, LOC124907782, ANKRD10, TLCD3A, DNAJB6, HMOX1, REEP5, ST6GALNAC2, GIPC1, TACC3,
NRIP1, ADAR, RALA, GSTK1, MACF1
